# GSE114883 1 V 5 ROMIDEPSIN HUMAN

Organism: Homo sapiens
Source: Enrichr library RummaGEO DrugPerturbations 2025
Set type: genes differentially expressed after treatment with a drug or compound
Resource: https://rummageo.com/

Up-regulated or higher (1398):
ANAPC11, GPN3, BMF, CAVIN1, ABAT, CDC37, H1-5, CNOT12, KIAA0586, TAX1BP3, BTG3, DNALI1, DGCR6L, TEAD1, CTSV, MCM10, CPB2, YBX2, PNKP, IFT22, C1orf198, ZFP41, CCP110, INTS5, ECHS1,
ING3, PAFAH1B3, CARMIL3, ADIPOR2, ARL6IP6, PRRT3, CCDC87, C4orf33, JAG2, CDKN3, HMG20B, GDF11, SLC32A1, MLF2, RNPS1, STAC2, DNAH12, KIAA1958, ABCG1, PLXNA1, PIGN, ALDOC, CDC6, FGF11, CORO6,
UBR3, ABCA1, RBKS, RTN2, GMNN, SNAPC4, IPMK, H1-1, CLIP2, HIC2, MORN1, BNIP3, TSC2, RGS9BP, NECAP1, PTGES2, GIPR, SLC29A1, NAMPT, PMEPA1, HID1, NPTN, SLC9C2, PPP1R13B, CDKL2,
PEX3, PRRT2, SYNGR2, FRMD6, FUT1, ATP6V1A, FAR1, FAHD1, TMC4, MYO1A, SLC25A15, ERRFI1, ATAD3A, IFT43, SLC27A1, MMP15, SERPINF1, HINFP, RAB40C, SEPTIN4, RACGAP1, PPM1J, KCNN3, H2AC12, SPAM1,
RASSF4, AUNIP, SCML2, ZMYND19, KCNIP2, DPM2, NIBAN2, SMTN, WDR62, COTL1, CDKL5, H3C7, CEP104, CBX2, FAM234A, HDIP1, CDCA4, CYP2E1, HES4, ALS2, MNMIP1, GCA, SLC35E1, SCRG1, ARVCF,
HEY2, PPY, SPAG5, TBC1D8, RASSF7, LLGL2, DPH3, PHOSPHO1, NPTX1, MPIG6B, OBSL1, PLEKHB2, GATA4, THOP1, GPHRB, MPZL1, RHPN2, STXBP1, ISYNA1, BUD31, DNM3, SCLY, RALGAPA2, ZNF77, LGMN,
OAT, AJUBA, LZTFL1, CLBA1, GINS1, JADE3, NSFL1C, NT5M, PROC, ANKRD35, AURKA, ZNF703, PLCD4, MTERF3, GINS2, HEATR5A, ATP5F1B, KIDINS220, ARHGAP9, SHPK, TROAP, AGPAT1, SLC39A6, IER3, ADAMTS17,
MCAT, SIRAL1, POU3F1, RTF1, CABLES1, CFAP43, GLYR1, CASKIN2, CCDC88A, CEP72, KIF27, NCAPH, ANO10, LACTB, MROH1, SPATA17, NDFIP2, CPSF4, DECR2, CEBPA, H2AC11, HEY1, COL11A2, COL7A1, STAT1,
DMXL1, L1CAM, JARID2, RPGR, MAD2L2, TEAD3, SLC39A3, PDZD8, SYT12, NATD1, NACAD, CIMAP3, SPAG6, PHKG2, TSPAN9, FOXRED2, RUSC1, EHD4, MED19, KIF3B, SDK1, PHLDA2, MAP1LC3A, CS, TMEM81,
CENPU, PFKFB2, HOOK2, MAPKAPK2, CHORDC1, VPS37D, FANCA, CDR2L, WASF1, GPX4, KDM1B, TANK, NPHP4, STEEP1, TMEM198, SCOC, ACSBG1, ZNF778, CKAP2L, OR2B2, SUN1, TONSL, PPFIA4, TBC1D20, STK40,
SMIM10L2B, F11R, GFOD1, SLC25A25, KATNIP, ARHGEF12, PPP2R5B, DNMT3B, KIAA0513, HYAL2, ZNF280C, RPGRIP1L, PEG10, ACADSB, GPR35, CXADR, MLEC, RNF152, SCN5A, FUT5, IRX5, SNAPC2, CCDC110, GPR176, MCOLN1,
XPNPEP3, FARP2, EPS8L1, ZDHHC9, VPS37A, GCSH, EZH2, TMEM170B, GPR180, USP54, IRF6, RNFT2, MAP3K9, BAMBI, ZDHHC3, GAMT, TSPAN7, WFS1, POLG2, CCDC138, MCM7, EFNB1, TSHZ3, FER1L5, RCOR2,
ZMIZ2, SERTAD3, SLC25A10, LAMP2, DRC5, DLGAP4, TSPAN4, KIF23, IRGM, GABBR1, MYORG, APLP2, DNAI7, VAV2, TRAF4, DACT3, TNFSF9, CCDC166, MYL7, ARMCX2, RAB23, ANAPC10, LRRC73, NLN, TERT,
TUBB2A, TMEM255B, IFI27L1, NRSN2, FGF22, CFAP58, RBBP5, MEX3B, RPAP3, TTK, CKS2, TIMM50, DEPDC7, CCNE1, GPHA2, SESN2, SYCE2, PHAF1, VSIG2, CCDC183, CITED1, CDON, NUMBL, RAB3A, HELLS,
FSD1, GPNMB, STMN1, NCAPD3, C1QL1, ARL6, GLRX5, NLGN2, SLC22A31, AGFG2, FNDC11, CENPF, HCAR3, CHPF, FIGNL1, MFN1, OSBPL6, DZANK1, TMC3, WDR19, SYP, COLQ, COPB1, EFR3B, COASY,
FKBPL, SHOC2, GRID2IP, UCHL3, CARHSP1, SLBP, GVQW3, POLN, SLC30A3, BRD3OS, RSPO3, ZNF565, PIKFYVE, GPC1, TENT5B, BAIAP3, SLC25A39, CYP46A1, ADGRL1, SEC61A2, SRD5A1, SANBR, FAM131A, RGMB, SAPCD2,
AZIN2, EPHB3, TEX30, VPS53, NECTIN1, MAML3, KCNN2, NCAPD2, FBXO36, ADCY10, TDRKH, PHETA1, SHISA2, ANKRD27, DRC10, CDK2AP2, KPNA2, METRN, MCAM, CHKA, CEP78, ICAM5, CCDC85C, MYO15A, SPATS2,
CYSTM1, PNPLA2, POLR1G, RBM14-RBM4, CILP2, YPEL4, PFKFB4, ID1, H2BC15, SLC9A5, TOR1B, RHOBTB2, NOSIP, ZNF555, SEPHS2, JAKMIP3, ARG2, NCMAP, SSX2IP, PPFIA1, MELK, FAM53C, H3-3B, SPATA2L, ATP6AP2,
CREG1, PDLIM7, LGALS1, TBC1D16, CBARP, SLC10A5, SAR1B, CENPX, NR4A1, COL6A1, LCA5L, LSM2, LRTM3, ACBD7, EPOP, RFC2, JPT1, EFNA1, FOXK2, MOBP, KIF20B, DHRS7B, ROGDI, PEAK1, ZNF771,
HASPIN, NXPH4, SPTLC2, NEK4, TBC1D24, STPG1, TIGD4, SLC16A3, DNAAF19, IDH1, RSPH3, UNC13B, CCDC74A, TMEM120B, SNAI3, CEND1, LRPAP1, TSNAXIP1, TTC8, ALDH8A1, IZUMO4, DIXDC1, TOP2A, ADGRB2, FZD7,
CDC42BPG, ATOSB, CDC42EP4, NRM, FN3KRP, DLL3, CMTM4, EVI5L, MAPRE3, DEXI, SMPD3, SCUBE3, CPEB4, CLPTM1, RGS12, RHCE, DPF3, DUSP8, DNMT1, DOK4, RALGPS1, STX3, GM2A, CACFD1, MNX1,
GINS4, CCNB1, UBE4A, ASAP3, RECQL4, FAM222A, CTNS, HIGD1A, SMOX, KNSTRN, SLC6A4, ABCD1, CDCA8, C4orf46, MTHFR, KLF14, CKAP2, ABHD8, TIPIN, KCTD21, NAV2, UCHL1, ZNF490, GGCX, TEDC2,
H2BC9, PEDS1, TLE6, NUP93, STX1A, LRRC3, ZNF324, DYNLL2, CHEK2, RAD9A, TIMP2, TTC21A, RHBDL1, SGO2, FGFRL1, ANKRD13B, TAC3, RGS11, TMEFF2, AK7, PITHD1, GAN, ZSCAN21, PXK, CHAF1B,
EIF2B3, CRAMP1, TIMM22, STK32C, PCBP3, RHEBL1, SKI, SLC4A11, ZNF197, MXD1, GAD1, ZNF789, DNM1, EXT1, ELOF1, SPIRE2, H2AC25, OCEL1, HSDL1, ESPL1, DFFA, NANS, DPM1, MAPK15, FBXO2,
DCLRE1B, SCAMP4, SSTR2, ATF3, USP6NL, WNK2, SCARB1, HCN3, RNASEH2A, LRRC56, OR1L4, TMEM68, DDI2, STRIP2, SUV39H2, RAPGEFL1, CGN, DCUN1D5, PAQR4, NAT8, SPTBN4, APOBEC4, IFT52, TPM3, DCXR,
ARRDC4, EIF5A2, ADISSP, HS6ST1, B3GNT2, SNAPC1, SERAC1, PUS7, SOX8, MORN2, CALR, CORT, HAUS8, FGFR4, RUNDC3A, DDIAS, GAPDH, PLA2G15, MSRB1, OAZ3, SLC45A1, PDXP, VWA5B2, CCSAP, DENND2C,
TRIP10, TYW5, TTC21B, BCORL1, POLR2L, SNRNP48, DLC1, SBNO1, BCL6, IFT140, H2BC13, HSPA2, UBE2V2, DLX2, CDC20, IFITM10, PITPNA, DOP1A, HES6, ATRIP, SYNGR3, MICAL3, NFIL3, CCDC148, METRNL,
CDKL3, NRGN, LRRC39, KIF5A, ABTB2, TGFBR1, AGFG1, UBL4A, PSRC1, BMS1, KIAA1614, ZDHHC19, TPPP, ITGA10, SLC31A2, TSEN34, MARS2, PIMREG, SPATA33, RND2, EXTL1, RAB40B, ZCCHC17, DUSP5, MICALL2,
TMEM38A, FLYWCH2, IFT88, TTLL10, IFT54, NBEAL1, FSIP1, UFD1, MKNK1, BBS12, CLDN9, CRACR2B, METTL2A, PCNA, SLC4A8, FAM131B, GMCL1, NKIRAS1, CDC34, TAF12, TUBG1, DRC3, ZNF57, ZNF791, H4C15,
TBCCD1, IRAK2, GIPC1, TCF19, UBTD1, COL1A1, CCDC184, CFAP184, TMCC2, ZSWIM6, CLCN5, TRMT44, MKNK2, SPDL1, RAB30, STOML1, TEX2, PPME1, PPIP5K1, INPP5A, DDAH2, PCYT2, CPT1C, VDAC2, TMEM184B,
MMGT1, GCDH, DHDH, ZNF782, ZNF84, DNAJC28, IQCE, RFX2, CDH24, LUZP1, PKNOX1, HIC1, NBPF10, GARNL3, ERI1, ARHGAP39, GALE, GPC2, NUP58, SYAP1, BCL6B, C1orf52, FKBP7, CHTF18, UQCC4,
CCDC82, CDK5R2, EFCAB9, CCDC112, KCNC3, PSMD2, ORC4, CMC2, RAP2A, TRPM5, WHRN, ETHE1, NPHP1, SMIM1, MATCAP2, ADRA2B, DLL4, MAOA, ARL13B, ABCG4, SRGAP2, RNF24, SLC66A2, ZSCAN22, VDR,
CPNE9, GDAP2, GNG13, FBXO31, LYPD3, AP1B1, TMEM201, HEBP1, PHF6, CRY2, AVPI1, INPP5F, DISP3, REEP2, PLXNA3, SPEM1, ELL2, TMEM38B, IDH3A, ESCO2, CCNB1IP1, TMEM151A, ZFP3, UBE2S, GNPTG,
POLE, PRKAR2B, TIGD3, UBL5, PVALEF, CTTNBP2NL, GJC2, EPS8, HR, ECT2, ASTL, PPM1E, PLCD3, PYCR3, SPINDOC, TAF6, USP49, GRHL1, APTX, H2BC26, HIP1, LMNB2, CAPN5, KCNS3, SNN,
ODF2, ZNF445, USP37, SLC25A22, HECTD4, ABHD6, DNAJB5, MVD, HSPA1A, KIF14, LZTS3, ENY2, NGFR, GRIN2D, PAPSS1, BPHL, CLIC4, RAD51AP1, NQO2, ARMC1, H2BC17, PACSIN3, GSTA4, RBFA, HPX,
EGR2, ATAT1, PARD6A, KANK3, CKB, RNF138, MAPK8, SS18L1, TK1, PSMG1, PRDX2, KCNH4, SEMA6C, VAT1, RANBP10, TOR1AIP2, L2HGDH, COQ10A, MAPK8IP2, CHRNE, PIGQ, SPECC1, TMEM120A, ASF1B, DLX4,
EGFL7, SMC1B, ADAM15, CABP1, MRPL4, TPX2, SPRED1, PTPRN, TRIM36, UBN1, RPA3, EIF4A3, MSH6, BNIP3L, HNRNPC, WDR70, ZNG1B, STX6, PITX3, CFAP61, SLC2A4, PTCH2, TM7SF2, LYSET, BTBD3,
HSD11B1L, GALNT10, MBOAT2, C7orf57, ASRGL1, MPND, KIF11, TSPAN15, PTTG1, ZNF503, PWWP3A, SORBS1, MAPK11, CCND1, ZBED4, SERPINI1, FBXL18, ENAH, STARD9, EIF1AX, HILPDA, FAM227A, ENPP2, CD81, APLP1,
ATP6V1D, LPCAT3, IQUB, EPAS1, ATG2A, TTBK1, SEMA3F, CLTCL1, CTXN1, CCDC157, FANCB, DOCK4, SLC35D4, KIF3A, CHRM4, SPACA4, NR4A2, PLEKHH3, GZF1, GPC5, MIGA2, SKA3, ELOVL3, ATP1B1, TNFRSF10C,
MED20, PTPRU, RRBP1, FZD9, AFMID, ACHE, CORO1C, CYTH3, TYW1B, ATP23, KNL1, SP5, ZNF324B, PPFIA3, C20orf96, CNIH2, ARMC9, KBTBD8, DYRK3, TTYH3, WIPI1, HCFC1R1, PGBD1, CFAP119, SHF,
DHCR7, CNNM4, LRWD1, SOX4, EPHA2, CSPP1, H2AJ, ATAD5, NYAP1, ATP1B3, MFSD12, GRN, POMGNT2, STIMATE, EFNB2, HSPA12B, CATSPERT, ADAM9, ACTN4, DCTPP1, SPAG9, KHDRBS3, ELL3, FNBP1L, ADM,
TNFRSF19, DONSON, PTCD2, CELSR2, CABLES2, MATCAP1, CCT2, FSCN1, GPR153, PPIL6, RCN3, CTNNAL1, CFAP96, BRI3BP, EFNA3, SLC25A4, ZBTB8A, FAM43A, SREBF1, PRODH, EEF1A2, MPV17L2, PABPC1L, ANKRD42, SLC35A2,
ODAD4, TMEM52, TECR, OXCT2, UBTD2, SLC38A12, E2F1, CGREF1, DNAH6, GLO1, UBE2W, FXYD7, SLC25A19, MAP2K3, PLD3, SWAP70, SMYD4, SMAD6, PLCXD2, ERCC2, EID3, CXCL16, NRIP3, PLEKHO2, SAP30,
ZFTA, SLC6A8, GLRX, WDR31, CYB5R1, HYCC1, ZNF705A, GNS, ZBTB9, DNAI1, CDC45, EMC9, ZNF774, ULBP2, POU4F1, HOMER1, CLEC4A, H2BC14, BCL2L11, ERCC6L, PLAT, SH2B2, KANK2, INAFM2, CTNND1,
ATP7B, HYCC2, RNF121, MAP1S, FOXA3, LRP11, ZNRF3, MBOAT7, KLF15, TESK2, ZNF250, KHK, RNGTT, NR6A1, PIP5KL1, KLHL7, DNM2, PRR11, PMM1, CLEC16A, FOXO6, CASP9, HAP1, CYP4F22, N4BP3,
AGRN, RAD54L2, ZNF878, CHML, CRELD2, TPH2, EFNA4, NRARP, GLRX3, LYRM7, SLC2A3, NUP98, EXOC3L1, FZD8, H2BC4, EEIG2, ZCCHC24, C1QL4, SLC26A6, SIRT2, MAP4K2, BSPRY, DOP1B, IRF4, TMEM25,
TULP4, ATP6V0A1, STX5, WDR7, EVI5, AMZ1, RABEP1, HAUS3, SLC2A6, ANKRD54, ISL2, ROPN1L, ASMTL, CEP85, STIP1, KIAA0930, SLCO4A1, C17orf107, NDUFB3, SLC6A19, IER5, INHBB, WDCP, NXF1, DYNC2I2,
MAPRE2, ZNF891, ANKRD46, NOLC1, ZFYVE21, CACNA1G, TMEM132A, SLC41A2, PANK3, EXTL2, EPPK1, CENPN, NKX3-1, CFAP20, ITSN1, FXYD1, CEP131, FAF1, MAP9, HDAC3, KCTD16, RASD2, B4GALNT1, ACO1, FGFR3,
INKA2, HIRA, GGH, PCDH9, SEPTIN3, XPR1, NRTN, IFI30, EFCAB11, PIERCE1, SLC25A23, PCMT1, GADD45B, KIAA0319, CDKN1C, CDK2, SLC60A2, MZB1, STRBP, MAPK8IP1, CHST2, MAMSTR, PI4K2A, TINCR, KIFC1,
KIF18A, PIK3R2, GSTCD, CDCA2, FOXD1, CHSY1, CLSPN, SHB, PLCB3, FAM220A, HDAC2, MERTK, PRADC1, DENND3, ACSL1, MEX3D, PLA2G12A, PKIG, TUBB3, HDGFL2, MED26, TXNDC16, CDH15, CBX8, MYL6,
MISP3, MARCKSL1, CADM4, TNFRSF12A, BSG, CASTOR2, NTNG2, TPRN, KIF5C, HROB, FZD5, BCAT2, B4GALT5, DNAL1, NABP1, MCM4, NFKB2, ARIH1, CELA2B, ALDH4A1, UBE2A, PILRA, PTK2, PLOD1, DAPK3,
PHF13, KCNT1, SETD6, RELT, REEP6, MEX3A, CCNF, TULP3, GLB1L2, SQLE, NDC80, VWA1, IER3IP1, H2AC14, CDH9, SPMIP8, AP4M1, SLC31A1, TPMT, H1-0, SYNJ1, ATP6V0D1, GNAZ, NIPAL1, TRIM3,
BARD1, MED31, IRGQ, GAS2L1, KDM5B, GSKIP, PER1, TAF5, GPRIN1, ABHD17B, GOLGA6L9, ARL6IP1, SMCO3, NUSAP1, CEP55, PLS1, C19orf47, CETN2, MACIR, UNC119, TUFT1, MOB3B, EPB41L5, EPB41L2, LMLN,
RPS6KA5, DYNC2I1, POLD2, TRNP1, ACAP3, MOK, INIP, SBF2, WDR47, SEZ6L2, SLC2A8, DCBLD2, PSMC3IP, MTCL1, FOXP4, DYNC2H1, ARID3A, STARD3NL, QSOX1, DSEL, CIB2, ANKRD9, VCL, BLVRB, TMEM158,
GPSM2, CTU2, CCDC15, NKD1, CYP2R1, MAPKBP1, BCL2L12, NXN, SACK1E, MYCBP, CKAP5, LOC102724023, JUP, DNAJB1, PAXIP1, AHDC1, DTL, FSCN3, ZCCHC14, GEMIN5, HELZ2, RAB36, SACK1F, TAF3, TBC1D2,
SPAG4, AP2S1, CCDC74B, CFAP99, AMOT, ANG, PRKCA, RIMS3, HOXA13, KLHL8, TRIM54, GRK4, IFT56, NKD2, ORC6, OIP5, GNB1L, IFI27, GNG7, DAAM1, PDPK1, PKD1, DUSP10

Down-regulated or lower (564):
KLF3, IL2RG, DPP4, CLEC2D, ATXN7L1, ZNF708, ALG10B, GIMAP7, FGD3, IL27RA, ALG13, ZNF747, BCLAF1, SH2D1A, ZBED11, BIN2, RFFL, ZC3H7B, ARHGEF6, RAB11FIP2, ANKRD44, SLC38A1, HENMT1, CD4, SELENOH,
IPO8, KDELR3, MED13L, ATAD2B, SLTM, CDC42SE1, NEMP2, CHIC1, MPPE1, CUL1, GBP4, EIF2AK3, BPTF, LCP2, PLEKHA3, GDNF, ARHGAP30, MTMR2, ZBTB38, IDNK, VPS54, UBE2V1, EVL, CARD16, SERPINB1,
KLHL9, ISG20, UBE2J1, RAD21, LY9, MLKL, PRKCH, NCOA2, HNRNPU, SLAMF1, TYW3, CEP120, OCIAD1, MSL2, PPP2R5A, UBP1, TTC27, RASSF3, NAXD, IFNAR1, AMPD3, RIPOR2, TOR3A, CARMIL2, S1PR4,
NSUN3, UFC1, TMEM216, TACC3, TBL1X, AZIN2, FNDC3A, ZNF484, SPNS1, TRIM8, CCNI2, STAG2, SRSF4, JADE1, PDE4D, TRMO, MTIF2, MAU2, HIPK3, TMEM18, ZNF33B, FAM193A, LRCH3, ZBTB33, CELF2,
TESPA1, DDOST, UTY, TMEM62, MAPK13, ZFAT, DERL1, ZNF688, CHTOP, FKBP11, TMEM164, CLN3, SMARCAD1, GPX7, NOD1, UNC13D, NDUFS2, PCIF1, DICER1, PNKD, ZNF700, PICK1, AVEN, WSB2, PRKACB,
SCML4, RREB1, CAMK4, FBXO7, ERBIN, USP24, CTCF, RHOH, DOCK8, MED15, ZFP64, SLC35C1, IRAG2, IL7R, URGCP, MTX3, FUCA2, DNAH1, AK5, BOD1, ARHGAP25, PIK3IP1, ZNF675, ZNF85, ACSS1,
SRSF8, TBXAS1, ZBED5, RBM23, ARHGDIB, ELF4, LRP10, DYRK1A, PHF11, PMF1-BGLAP, TRIP12, USP51, STK38, USP4, CPLANE1, SETDB1, ITGA4, ARFGEF1, CSDE1, CCL28, ATXN10, SMARCAL1, CDK5RAP2, TEN1, SAMD9L,
GABPA, PARP15, TGIF1, PARN, MZF1, RCAN3, ERP27, VPS52, SMARCA2, TRPC4AP, CNOT6L, SENP6, ITGA5, MCRS1, ZNF24, ZSCAN29, ACSL5, ITCH, VSIG1, NHLRC1, RCC1L, CDKAL1, APBB1IP, SORL1, VPS35L,
CD40LG, ZNF518A, CERKL, SLC25A43, HGSNAT, ACSL6, ALG8, STAT5A, WIPF1, DTX3L, IL16, JAK3, PHF19, TAPBP, ZNHIT6, DCTD, MLH3, CZIB, GABPB2, ASH1L, CLIP1, KAT6B, PARVG, PVRIG, MMADHC,
RGCC, MID2, STRADA, YARS2, PHF2, PRKCQ, PHACTR2, NCOA7, SLC12A6, NSMAF, PTPRA, EIF2S2, C2CD2, USP7, SH3BGRL, BICRAL, COMMD7, KLHL27, SAMD9, DAZAP2, ZBTB44, DMTF1, CYREN, POGLUT1, LARP1,
TMEM35B, ATP10A, TXK, PTPN4, CCNDBP1, SHLD1, SPCS2, TMBIM4, CHST14, BBX, CRACR2A, ITGB5, EPC1, ZNF280D, GRAP2, ZNF621, TIRAP, RABL3, BIN1, C16orf54, WAS, BCL11B, GHDC, ETS1, PRDM11,
HEXA, LIMD2, HPS4, ZNF619, KLF2, RAB14, NR2C2, CLIP4, ADI1, TRMT2B, DIS3L, CLPX, PTPN6, SNX20, HCFC1, UBE2E3, SLFN12L, HERC6, PI4KB, WBP1L, ECHDC2, ANAPC13, CRYBG1, ZFX, ZNF783,
FMNL1, SETD7, DDX60, GTF3C6, PLAC8, ARHGAP27, MBNL3, ZBTB1, MAML2, IRAK1, ANKH, DECR1, INTS6L, S1PR1, CDC25B, CC2D1B, TIMCC, JADE2, TAF1, CCDC102A, ACTR2, ERCC6L2, ZMYND11, AMFR, OTUD4,
TMEM204, PIGO, SPOP, SYNE1, SNTB1, CKAP4, ITGAL, UBXN8, KRIT1, RNPEPL1, SATB1, MAPKAPK3, MYC, PCSK7, ARAP1, USP9Y, NME6, TRIM21, TLK1, MCCC2, TXNRD2, RASGRP1, METTL4, SYCP2, LSP1,
TMEM268, UTP20, ENTHD1, USP5, CAPN2, NLRC3, TTC22, APOL3, DOCK2, RNASEH2B, ZXDB, PLCL2, CFLAR, CDK13, MZT2A, TGFBR2, TUBGCP3, UBE2L6, SPATA13, HECTD1, IKZF3, PITPNC1, TANGO6, SREK1, DNAJB14,
INTS3, CXCR5, RBM5, LEPROTL1, RTP4, FCMR, IBTK, GALC, PRDM10, GPR174, CLEC1B, POGK, GCNT4, P4HTM, ZNF236, BTN2A1, ITPA, MSI2, PTPRC, NFATC2IP, PSTPIP1, ZNF652, FBXO4, TRANK1, DCAF8,
TAGAP, PLA2G6, PIK3CG, GNPDA2, MEX3C, TIGIT, GIMAP6, B3GALT4, NMI, PRR33, ZMYND8, BAG2, ATXN7, TRAF3IP3, GTF3C3, AP4S1, ZNF639, FLOT2, HMGN2, ANK3, MSANTD3, TLE5, RCSD1, NUMA1, SH3TC1,
KPNA5, TRIM56, GRAMD1B, EPC2, LZTS2, GTF2IRD2B, NCKAP1L, N4BP2L2, DGKA, CTSS, LEF1, SEPSECS, UBTF, SELPLG, RAB43, EIF2AK2, CHD6, BRD1, SLC9B2, RNASEL, ST20-MTHFS, ANP32B, TRPV2, ZNF689, HPS1,
KDM3B, SCAF11, STAM2, MSL3, EDEM1, IFI16, TMEM185B, CUL4B, GPSM3, PGLS, NR1H2, PHF8, FYB1, BRD9, KAT5, LUC7L2, CTDSP2, FERMT3, NLRP1, DENND11, CD2, E2F3, CTSO, RUNX1, HERC3,
TCP11L2, ITK, LRRC37B, TEX264, SH3GLB1, CSK, DHRS7, MX2, AKNA, NLRX1, RIN3, PLOD3, NSD1, DENND1C, ZNF226, SPOCK2, KLHL42, MEI1, CCDC93, INO80D, BRPF3, CNPY3, ITSN2, PRORP, SNRPN,
RPRD2, APOL6, PDE6B, SIK3, PARP4, CD28, NT5C1B-RDH14, RIPK3, TNRC18, SLC7A6, SORBS3, CYTIP, BDH2, ACTR3C, SOS2, VPS25, LAX1, DYRK2, AFG1L, ECPAS, VNN2, FSAF1, PYHIN1, TMEM94, APOBR,
SIDT1, SIPA1L1, KCNAB2, PLCB2, PIGG, CD44, SAMD3, IKZF1, TCF7, TARP, UBA7, P2RY10, MCUB, ZNF354C, CLK4, ZNF655, UNK, ASXL1, ABTB1, UTRN, SLC36A4, RBM39, CASD1, ZNF671, DDX17,
ARID1B, CAPN1, DHX35, PAN3, VILL, HNRNPUL1, AKAP9, BORCS7, ZHX2, CD3E, SLC5A10, ZNF33A, RAD51D, CUL5

Study: GSE114883
